Gene set: BRD-K52106083
Species: Homo sapiens
Database: Harmonizome dataset LINCS L1000 CMAP Chemical Perturbation Consensus Signatures
Set type: small molecule perturbation
Association: gene-small molecule associations by differential expression of gene following small molecule perturbation
Measurement: gene expression by L1000 assay

Increased expression (46):
- HS2ST1 (heparan sulfate 2-O-sulfotransferase 1)
- HSPB7 (heat shock protein family B (small) member 7)
- MARCO (macrophage receptor with collagenous structure)
- SLCO4A1 (solute carrier organic anion transporter family member 4A1)
- TREH (trehalase)
- FYCO1 (FYVE and coiled-coil domain autophagy adaptor 1)
- LCE2B (late cornified envelope 2B)
- LYVE1 (lymphatic vessel endothelial hyaluronan receptor 1)
- VSIG4 (V-set and immunoglobulin domain containing 4)
- NME7 (NME/NM23 family member 7)
- PTGIS (prostaglandin I2 synthase)
- PSKH1 (protein serine kinase H1)
- ZDHHC6 (zDHHC palmitoyltransferase 6)
- CHEK1 (checkpoint kinase 1)
- IDH3B (isocitrate dehydrogenase (NAD(+)) 3 non-catalytic subunit beta)
- MTA1 (metastasis associated 1)
- CD163 (CD163 molecule)
- EPHA4 (EPH receptor A4)
- ARAP2 (ArfGAP with RhoGAP domain, ankyrin repeat and PH domain 2)
- ESF1 (ESF1 nucleolar pre-rRNA processing protein)
- SPOUT1 (SPOUT domain containing methyltransferase 1)
- FGF3 (fibroblast growth factor 3)
- ADAMTSL2 (ADAMTS like 2)
- CSF2 (colony stimulating factor 2)
- EPHB1 (EPH receptor B1)
- IFIH1 (interferon induced with helicase C domain 1)
- SREBF1 (sterol regulatory element binding transcription factor 1)
- TMEM214 (transmembrane protein 214)
- FCN3 (ficolin 3)
- SCGB1D1 (secretoglobin family 1D member 1)
- HAND2 (heart and neural crest derivatives expressed 2)
- RIBC2 (RIB43A domain with coiled-coils 2)
- CSDE1 (cold shock domain containing E1)
- TCHH (trichohyalin)
- CRNKL1 (crooked neck pre-mRNA splicing factor 1)
- FOXN1 (forkhead box N1)
- ARHGAP26 (Rho GTPase activating protein 26)
- RFX7 (regulatory factor X7)
- LILRB5 (leukocyte immunoglobulin like receptor B5)
- SUZ12 (SUZ12 polycomb repressive complex 2 subunit)
- RO60 (Ro60, Y RNA binding protein)
- BSPRY (B-box and SPRY domain containing)
- IL18R1 (interleukin 18 receptor 1)
- SIGLEC1 (sialic acid binding Ig like lectin 1)
- ADIPOQ (adiponectin, C1Q and collagen domain containing)
- NKAPD1 (NKAP domain containing 1)

Decreased expression (52):
TIMELESS, TGFB3, SPRED2, WASHC4, CLCA4, SYNGR3, LGALS2, ICAM3, TBP, GLT8D2, AHCYL2, HHLA2, CD177, MOB3B, CEACAM7, ALDOA, RPS6, BDKRB1, CPED1, TMPRSS11D, CADPS, DZIP3, IMPA2, PUDP, FGF13,
SDC2, EPHA3, FAM110B, AEN, STAC, PTK2, ZNF185, ATP5F1B, PARP1, MS4A12, TCTA, GCG, GCNT3, IL18, CLCA1, ACVR1B, FZD5, PRRG1, FXYD2, ABCG2, SELL, NEURL1, MYOZ3, ACTL8, CR2,
SALL1, AQP8
